BRD-K45205755_-666_HA1E_6.0_h_10.0_um
Homo sapiens, Harmonizome dataset LINCS L1000 CMAP Signatures of Differentially Expressed Genes for Small Molecules

Set type: small molecule perturbation
Association: gene-small molecule associations by differential expression of gene following small molecule perturbation
Measurement: gene expression by L1000 assay

Increased expression (83):
CLEC2B, BCL6, DENND1B, ALDH3A2, LY96, PELI1, IER5, RGS2, MARCHF6, ATF3, LAMA4, AZGP1, COL3A1, AKR1B10, GFOD1, CHI3L1, CD52, PDGFRA, SFRP4, VEGFA, CHAC1, RARRES2, EIF1, DNAJB1, SCNN1A,
AKR1C1, HSPA1A, NDRG1, FXYD6, C1QA, SLC2A3, IFRD1, DDIT4, RGCC, ASNS, IGKV4-1, SELENOP, SQSTM1, PBX1, VAMP1, STK38L, CCND2, BTG1, COXFA4L2, TXNRD1, FRY, HSPA6, SDC1, MLLT11, IGKV1-5,
PTN, IGLJ3, NRCAM, TPD52L1, DDIT3, XIST, WT1, TDO2, SEL1L3, 1060P11.3, ASS1, N4BP2L1, RGS1, ME1, HMOX1, SERPINH1, TLK2, DUSP1, TMEM158, RNASE1, CA2, UGDH, PLPP3, RHOB, FTH1,
CA12, GLUL, STON1, CD300A, BTG2, AKR1C2, MEIS1, JUN

Decreased expression (43):
- SRSF6 (serine and arginine rich splicing factor 6)
- HES1 (hes family bHLH transcription factor 1)
- NFKBIA (NFKB inhibitor alpha)
- RRS1 (regulator of ribosome synthesis 1)
- CBR3 (carbonyl reductase 3)
- AMFR (autocrine motility factor receptor)
- ZNF185 (zinc finger protein 185 with LIM domain)
- BUB3 (BUB3 mitotic checkpoint protein)
- EZR (ezrin)
- CCND1 (cyclin D1)
- SFN (stratifin)
- LTF (lactotransferrin)
- TCN1 (transcobalamin 1)
- ALCAM (activated leukocyte cell adhesion molecule)
- G3BP1 (G3BP stress granule assembly factor 1)
- SACS (sacsin molecular chaperone)
- HOXC6 (homeobox C6)
- TMC5 (transmembrane channel like 5)
- EHD1 (EH domain containing 1)
- POLR2I (RNA polymerase II subunit I)
- NME4 (NME/NM23 nucleoside diphosphate kinase 4)
- DKK1 (dickkopf Wnt signaling pathway inhibitor 1)
- ACTN1 (actinin alpha 1)
- ARL6IP5 (ARF like GTPase 6 interacting protein 5)
- QDPR (quinoid dihydropteridine reductase)
- SFRP1 (secreted frizzled related protein 1)
- YWHAB (tyrosine 3-monooxygenase/tryptophan 5-monooxygenase activation protein beta)
- DCBLD2 (discoidin, CUB and LCCL domain containing 2)
- CALD1 (caldesmon 1)
- MAPT (microtubule associated protein tau)
- LGALS1 (galectin 1)
- EMP3 (epithelial membrane protein 3 (MAM blood group))
- RELN (reelin)
- SRP54 (signal recognition particle 54)
- GADD45B (growth arrest and DNA damage inducible beta)
- KIF5C (kinesin family member 5C)
- ZBTB18 (zinc finger and BTB domain containing 18)
- KDELR3 (KDEL endoplasmic reticulum protein retention receptor 3)
- TMEM47 (transmembrane protein 47)
- AURKA (aurora kinase A)
- MGLL (monoglyceride lipase)
- TGFBR2 (transforming growth factor beta receptor 2)
- IGHM (immunoglobulin heavy constant mu)
